Organism: Homo sapiens
Source: Enrichr library LINCS L1000 Chem Pert
Set type: genes differentially expressed after treatment with a drug or compound
Resource: https://clue.io/

Up-regulated or higher (103):
IL21R CTSE ELK1 NPM1 ITPR1 BAZ2A DGCR6L CYP1A2 CDC14B ELAVL2 CHAC1 MARS1 DYRK1B BHLHE40 TBC1D1 CHMP7 ID4 PWP1 CEP83 JMJD7 ABI2 ATXN2L HUNK ANAPC5 HYOU1
ACSBG1 NR1H2 TXNRD1 STXBP1 TRIM13 ARL4A COMMD8 ART3 GNL3L CLIP1 FOXI1 CCDC177 WASHC3 CTBP2 ETV2 ALDH7A1 ITCH FOXC2 WSB1 ENC1 CNOT4 DDIT4 CLN8 DUSP22 IL6ST
APLNR ESM1 TMEM59L DPF2 GCLC PSMB10 DBP ZBTB24 DR1 PGAM1 H2BC8 RAC2 ENPP1 HUS1 DDB1 UBQLN2 HLA-DRA NRG1 SH3BP5 DDB2 SUGCT PRDM2 TMEM230 FAM163A HSPG2
TP53 CDH8 GYS1 OGFRL1 ZNF10 RPS6KB1 IL16 MTHFR INTS9 ASMTL CFAP68 ATP2B1 NCR1 TM9SF1 ELOVL6 LOC440434 CA3 LILRA5 AKAP13 POLB ZWINT PLXNB2 CALCRL APOE POLR2I
ICAM2 APMAP BRD3OS

Down-regulated or lower (63):
- ABCC6 (ATP binding cassette subfamily C member 6)
- ABHD8 (abhydrolase domain containing 8)
- ADAM5 (ADAM metallopeptidase domain 5 (pseudogene))
- ADGRB1 (adhesion G protein-coupled receptor B1)
- ADRB2 (adrenoceptor beta 2)
- ADRB3 (adrenoceptor beta 3)
- AGAP2 (ArfGAP with GTPase domain, ankyrin repeat and PH domain 2)
- ANKLE2 (ankyrin repeat and LEM domain containing 2)
- ANKRD36BP2 (ankyrin repeat domain 36B pseudogene 2)
- ANXA5 (annexin A5)
- APOOL (apolipoprotein O like)
- ARFRP1 (ARF related protein 1)
- ASRGL1 (asparaginase and isoaspartyl peptidase 1)
- ATF7IP (activating transcription factor 7 interacting protein)
- ATP5MJ (ATP synthase membrane subunit j)
- BAHD1 (bromo adjacent homology domain containing 1)
- BCLAF1 (BCL2 associated transcription factor 1)
- BMP1 (bone morphogenetic protein 1)
- BRD7 (bromodomain containing 7)
- CAMSAP1 (calmodulin regulated spectrin associated protein 1)
- CAT (catalase)
- CCNC (cyclin C)
- CD69 (CD69 molecule)
- CD86 (CD86 molecule)
- CDC14A (cell division cycle 14A)
- CDH2 (cadherin 2)
- CDKL5 (cyclin dependent kinase like 5)
- CIB2 (calcium and integrin binding family member 2)
- CISD1 (CDGSH iron sulfur domain 1)
- DAXX (death domain associated protein)
- DEGS1 (delta 4-desaturase, sphingolipid 1)
- DYRK2 (dual specificity tyrosine phosphorylation regulated kinase 2)
- EHD1 (EH domain containing 1)
- EIF4A1 (eukaryotic translation initiation factor 4A1)
- ESR1 (estrogen receptor 1)
- FBXO9 (F-box protein 9)
- FGFR2 (fibroblast growth factor receptor 2)
- FOXA2 (forkhead box A2)
- GAP43 (growth associated protein 43)
- GFI1B (growth factor independent 1B transcriptional repressor)
- GJB5 (gap junction protein beta 5)
- GP9 (glycoprotein IX platelet)
- GPX7 (glutathione peroxidase 7)
- GRID2 (glutamate ionotropic receptor delta type subunit 2)
- GTPBP4 (GTP binding protein 4)
- GYG2 (glycogenin 2)
- HCG4 (HLA complex group 4)
- IGHM (immunoglobulin heavy constant mu)
- IKBKE (inhibitor of nuclear factor kappa B kinase subunit epsilon)
- LPGAT1 (lysophosphatidylglycerol acyltransferase 1)
- NRAS (NRAS proto-oncogene, GTPase)
- P4HA2 (prolyl 4-hydroxylase subunit alpha 2)
- PRKACA (protein kinase cAMP-activated catalytic subunit alpha)
- RETREG2 (reticulophagy regulator family member 2)
- RFX1 (regulatory factor X1)
- SEC22B (SEC22 homolog B, vesicle trafficking protein)
- SPINK2 (serine peptidase inhibitor Kazal type 2)
- STAT5B (signal transducer and activator of transcription 5B)
- TCEA2 (transcription elongation factor A2)
- TFDP1 (transcription factor Dp-1)
- THAP11 (THAP domain containing 11)
- TIMM17B (translocase of inner mitochondrial membrane 17B)
- URI1 (URI1 prefoldin like chaperone)

Gene set: CPC018 MCF7 24H-mycophenolic acid-10.0
